CPC019 VCAP 6H-BRD-K58288048-10.0
Homo sapiens, Enrichr library LINCS L1000 Chem Pert

Set type: genes differentially expressed after treatment with a drug or compound
Resource: https://clue.io/

Up-regulated or higher (31):
ABL1 ADH5 ARHGAP28 ARHGAP33 ARHGEF3 ATXN1 BATF CA12 CACYBP CASP10 CBFA2T2 CCL5 CLEC7A CLTA CNOT3 DSG2 EHMT1 EIF5A EP400 FRZB GPR161 HBB HLTF IER3IP1 IFI44L
LILRB3 MNAT1 NAXD NOTCH1 NPHP4 RAB11FIP2

Down-regulated or lower (11):
HNRNPAB, CPA1, AKR1B1, NABP1, NCAPD2, NRIP3, EHD3, TNFRSF9, ITFG2, XK, CREM
